Gene set: LJP005 SKBR3 24H-WH-4-025-0.37
Species: Homo sapiens
Database: Enrichr library LINCS L1000 Chem Pert
Set type: genes differentially expressed after treatment with a drug or compound
Resource: https://clue.io/

Up-regulated or higher (40):
- MXRA5 (matrix remodeling associated 5)
- GPNMB (glycoprotein nmb)
- LUM (lumican)
- IL13RA2 (interleukin 13 receptor subunit alpha 2)
- SFRP1 (secreted frizzled related protein 1)
- PCNA (proliferating cell nuclear antigen)
- HOPX (HOP homeobox)
- TIMP3 (TIMP metallopeptidase inhibitor 3)
- CXCL11 (C-X-C motif chemokine ligand 11)
- GOLGA8B (golgin A8 family member B)
- SCD (stearoyl-CoA desaturase)
- CXCL13 (C-X-C motif chemokine ligand 13)
- TAF1D (TATA-box binding protein associated factor, RNA polymerase I subunit D)
- CCND1 (cyclin D1)
- MMP9 (matrix metallopeptidase 9)
- SLC5A3 (solute carrier family 5 member 3)
- TESC (tescalcin)
- COL15A1 (collagen type XV alpha 1 chain)
- LSM5 (LSM5 homolog, U6 small nuclear RNA and mRNA degradation associated)
- GJA1 (gap junction protein alpha 1)
- TMEM158 (transmembrane protein 158)
- NEFM (neurofilament medium chain)
- SPARCL1 (SPARC like 1)
- POSTN (periostin)
- TCF7L2 (transcription factor 7 like 2)
- MAN1A1 (mannosidase alpha class 1A member 1)
- LMO3 (LIM domain only 3)
- CHI3L1 (chitinase 3 like 1)
- RGS1 (regulator of G protein signaling 1)
- CXCL9 (C-X-C motif chemokine ligand 9)
- HLA-DQA1 (major histocompatibility complex, class II, DQ alpha 1)
- PROM1 (prominin 1)
- KCNMA1 (potassium calcium-activated channel subfamily M alpha 1)
- CTSK (cathepsin K)
- CCND2 (cyclin D2)
- CXCL10 (C-X-C motif chemokine ligand 10)
- CEACAM1 (CEA cell adhesion molecule 1)
- SPP1 (secreted phosphoprotein 1)
- GOLGA8A (golgin A8 family member A)
- THY1 (Thy-1 cell surface antigen)

Down-regulated or lower (38):
- ASRGL1 (asparaginase and isoaspartyl peptidase 1)
- ATF3 (activating transcription factor 3)
- AXL (AXL receptor tyrosine kinase)
- BIK (BCL2 interacting killer)
- CCL2 (C-C motif chemokine ligand 2)
- CDKN1A (cyclin dependent kinase inhibitor 1A)
- CRYAB (crystallin alpha B)
- CXCL8 (C-X-C motif chemokine ligand 8)
- CYP4B1 (cytochrome P450 family 4 subfamily B member 1)
- DUSP6 (dual specificity phosphatase 6)
- EEF1D (eukaryotic translation elongation factor 1 delta)
- EIF5A (eukaryotic translation initiation factor 5A)
- F2RL1 (F2R like trypsin receptor 1)
- FOXF1 (forkhead box F1)
- GSTM3 (glutathione S-transferase mu 3)
- HSPB1 (heat shock protein family B (small) member 1)
- IPO13 (importin 13)
- LRRC17 (leucine rich repeat containing 17)
- MMD (monocyte to macrophage differentiation associated)
- MT1E (metallothionein 1E)
- MT1H (metallothionein 1H)
- MT1HL1 (metallothionein 1H like 1)
- MT1X (metallothionein 1X)
- MT2A (metallothionein 2A)
- PBX3 (PBX homeobox 3)
- PLAAT3 (phospholipase A and acyltransferase 3)
- PLAC8 (placenta associated 8)
- PRPF4 (pre-mRNA splicing tri-snRNP complex factor PRPF4)
- PUF60 (poly(U) binding splicing factor 60)
- RRAD (RRAD, Ras related glycolysis inhibitor and calcium channel regulator)
- SERPINE1 (serpin family E member 1)
- TFPI (tissue factor pathway inhibitor)
- TPM1 (tropomyosin 1)
- TUBB2A (tubulin beta 2A class IIa)
- TUBB3 (tubulin beta 3 class III)
- TUBB4B (tubulin beta 4B class IVb)
- TXN (thioredoxin)
- YWHAE (tyrosine 3-monooxygenase/tryptophan 5-monooxygenase activation protein epsilon)
